# Experiment Mcf-7 Molecule Zna GSE59251 2

Organism: Homo sapiens
Source: Enrichr library RNAseq Automatic GEO Signatures Human
Set type: genes differentially expressed between conditions of a GEO RNA-seq study

Up-regulated or higher (250):
BTN2A2, BSDC1, MRPS31P5, ZNF280C, TRIM71, SLC7A11, IFRD1, SLC3A2, IGF2R, GOSR2, NR3C1, CBX4, ITPRIP, CACNB1, PIM1, ARL5B, NPL, ECPAS, TRAPPC6B, ZXDB, PIM3, CIRBP, SEPSECS, PPP1R15B, ATXN2L,
IRF1, NAPB, NFXL1, HSPG2, SFMBT2, MTRNR2L4, ZKSCAN1, TAP2, BOD1L1, EPAS1, PPP1R15A, KIAA0232, MAFG, EIF2AK3, ZNF616, MT1B, EPB41L5, AFDN, TACC2, ZNF516, MTRNR2L6, NBPF1, TRIO, TXNRD1, SLC20A1,
ZSCAN12, CRTC3, RHEBL1, LURAP1L, B4GALT5, ERRFI1, FAM86C1P, ABHD4, STOX2, ZNF875, STK38L, SNX25, SOCS2, IL15RA, MYC, LRRC8D, TRIM16, PHLDA1, MT2A, CYP1B1, MTRNR2L1, DDIT4, PTPRK, LOXL2, SLC7A5,
GEM, TCEAL8, HK2, TMEM39A, POLR1HASP, KDM3A, MTRNR2L8, NRBF2, SLC39A14, FOSL2, DUSP12, PCDH1, IRF2BP2, ZNF217, AMOTL2, TBCEL, PALLD, SEC31A, PPFIA1, STK40, ZKSCAN8, SHMT2, AKAP13, ZNF503, RNF125,
SPSB2, TNFRSF21, RBAK-RBAKDN, ABCC3, NABP1, GLDN, HERPUD1, DUSP4, NUP58, VEGFA, STX3, PSG5, ATF4P4, CRYBB2P1, CNST, GRPEL2, JUN, FOXJ2, PLBD2, MT1F, GDF15, CSRP1, ETS2, PLEKHM3, PAIP2B,
ZNF550, HSPB8, TBC1D20, SESN2, IER3, GCLC, ATXN2, ABL2, MYH14, ZBTB21, SDAD1, FHL2, ZDHHC7, PRRC1, KRT80, DCTN4, MPZL2, MYOF, ATF3, FNIP1, DNAJB9, CAB39, ARRDC3, GCC1, TASOR2,
MIA3, STC2, ZNF621, DNAJC16, IFT38, ZNF770, AC240274.1, CEP95, RNF216, MACC1, CHAC1, DUSP1, TRIM16L, ZNF623, BIRC3, LPP, FICD, NFX1, HMOX1, CIART, STX16, HBEGF, TIGD1, SPIRE1, RGS16,
SMURF1, ATF4, CSF1, NR1D1, EEIG2, KLHL5, CCDC174, ZFAND5, ARK2C, TGFA, PALB2, ZNF19, ENAH, OCLN, PIGA, RNF114, CSRNP2, CDC42EP1, CEBPB, BET1L, CLCF1, NDRG1, AREG, WNK1, PSG9,
ZNF3, ZMYM5, GOLGA3, SRXN1, ZNF12, FAM107B, BDKRB2, ZNF354A, CPEB4, NFE2L2, ABCC1, GCLM, NR1D2, JDP2, DCAF4, RUNX2, MED13L, PARP6, PDK4, BLTP3A, MKRN2, ZNF146, PROSER1, SQSTM1, MANF,
FLCN, ZNF292, NCF2, LYSMD3, CYTH3, SLC7A1, RASEF, TULP3, MTRNR2L12, KCNK15, PPP2R5B, DDIT3, PER1, MAFF, NEDD9, LARP1B, FAM167A, MT1X, FAM86JP, NUFIP2, RNF41, RELB, ZNF10, DUSP10, KDM6B

Down-regulated or lower (250):
EXOC6, TTI2, CANT1, UBP1, ISCA2, CXXC5, BRINP3, HNRNPF, MRPL51, TSPAN13, TM7SF3, POF1B, PCYT2, SNRNP35, SLC24A3, MSMO1, S1PR5, TM7SF2, UBL4A, COA3, PCP4L1, HCAR1, CDC42EP2, PCLAF, CLCA2,
NTHL1, RBMX, CYP4F22, CALM2, PDCD6, SNRPG, FAM8A1, LDLR, C14orf119, PRORP, CD9, CMC2, HSD17B7, MRPL50, SPDEF, RHOH, TMT1A, KIFBP, IDI1, EXOSC9, PAQR7, MAFB, MYB, A4GALT, PRADC1,
CUL2, COX7B, HPS3, RALB, GINS2, NAT1, MVK, SLC27A6, MTARC1, RHOB, H2AC8, PXMP4, PNRC2, PPP1R3C, RP11-486A14.1, CA8, MMAB, RAD54B, POC1A, NAP1L4, IQANK1, SELENOT, BCL7C, PALMD, ALDH4A1,
ITGB3BP, OLFM1, MVD, CROT, SLC4A8, RPL12P38, CLEC3A, SUB1, CHCHD1, FASTKD5, TAF11, TARDBP, RTKN2, PAQR4, NDUFS3, LPIN1, SCD, PPP3CA, MED6, TMEM106C, ZNF576, E2F8, CDC42, ARPC1A, VASN,
LYSET, KRT19, PLA2G4F, ZNF143, FASTKD4, PRKCD, HIPK3, EGR3, LRRC8E, KBTBD4, ESR1, GINS1, GLTP, NEURL1B, BRCC3, SLC35A1, CLSTN2, SRGAP2, PYGO2, SEPTIN7, NXPH1, UBE2T, ADI1, RDH11, FANCL,
CT62, ABCD3, MYCBP, DEGS2, TXNDC15, RP11-564A8.4, INSIG1, RASSF5, ACAT2, MED31, GNL2, ATP5PF, CAMK2N1, ETNK1, MED21, ABHD10, PKP1, DBI, CAPZA1, HPS6, CHPT1, RMI2, MAD2L1, ACSS2, PEBP1,
SDHC, NCOA4, HNRNPH2, TFAP2C, PHEX, PPT1, RGS3, CAPZA2, METTL25, GEMIN6, ADAMTS19, DDAH1, CEBPA, GALNT6, OBSL1, TMEM64, RARA, LIMA1, CYB5B, ACSL3, SLC39A10, KCTD3, YAP1, COL9A2, ARPC5,
ARHGEF16, GMNN, SAMHD1, DPY19L1, TRMT10C, VDAC3, SKIC8, SCFD2, KCNK5, SQLE, NUP107, CORO1B, DNAJC22, GATA2, GON7, ELOVL7, ITGB1BP1, ZNF682, GSTO1, S100A13, RAB3D, RP2, GPR157, TENT5C, HMGCS1,
FIRRM, TOMM70, POLE4, DUSP2, SLC35C1, TPBG, HMGCR, AP1S2, TMEM14A, FAM133A, AP1S1, P2RY2, CHKA, SREBF1, MMUT, RAP2C, FDFT1, VASH1, MYLIP, POLR2K, CENPQ, B4GAT1, FUNDC2, ZNF703, ACYP1,
COPS9, C1GALT1C1, SUCLA2, SOX2, CENPK, BRINP2, GPR19, RMND1, ID2, PRP4K, IRGM, PPP1R13L, FAIM, KLHDC7A, RECQL, EPHA3, YEATS4, TUBD1, IRX3, INTS8, NDP, CDKN2D, MC1R, TNFSF10, KIAA1210

Study: GSE59251
